Set: Beclometasone
Species: Homo sapiens
Database: Enrichr library LINCS L1000 Chem Pert Consensus Sigs
Set type: genes differentially expressed after treatment with a drug or compound
Resource: https://maayanlab.cloud/sigcom-lincs/#/Download

Up-regulated or higher (245):
SLCO1B1, PRAME, PRRG1, DENND1B, ABCC10, FKBP11, HOPX, TRAPPC12, FGB, CRHBP, SALL1, CDH1, ATOX1, MAGEB2, RETREG1, F12, EMC3, LECT2, TIPARP, NOS3, CNOT4, IRS2, PSMD12, FKBP5, CLDN7,
CACNA2D2, EDN3, CLCC1, TSC22D3, FGG, SLC37A4, IFITM3, ATP6V0C, PDGFRL, MKNK2, ADCY1, NDFIP1, SORD, BASP1, ARL6IP5, GREB1, PTTG1, NID2, CEACAM5, MBOAT7, IGFBP5, CCDC28A, ZBTB16, LXN, PDE1A,
ASS1, HSPA4, PRC1, KLHDC2, GYPC, KANK2, EGFL7, TDO2, NUDT11, IKBKE, TNFSF10, AASS, SERPINA3, CANT1, OLFM4, TIGAR, AEBP1, PITPNC1, KRT13, CD38, CASP10, PLAT, FGFR3, OGDH, RREB1,
GRB14, CENPU, CEBPZ, GRIA2, ALDH1L1, OPN3, S100A9, LGR5, NPY1R, NEK2, POLR3G, RRM2, JMJD6, GNAS, DPY19L1, SLC4A4, IGFBP2, NEK3, RBM34, ARHGDIB, IL7R, SLC27A2, LDLRAP1, SGK1, SELENOT,
CYP4A11, WFDC2, DNAJC15, SECTM1, C1S, MALL, SPINT2, VOPP1, GREM1, LEF1, DPYS, C3, PSMC3IP, C1R, CITED1, APCS, PHF11, AFM, NNMT, TLE5, IL6, NR2F2, SERPINA1, TENT5C, MGAT2,
TBC1D31, AQP3, GPATCH8, RAB11A, MMP11, MSLN, PTPRG, KRT15, CD74, STC1, KLK3, LDB2, NME4, CDH3, ITIH3, KLRB1, SLC35A5, CFH, ESR1, HSD11B1, PPL, CTH, ATG3, ITM2C, COQ2,
FMO3, YPEL5, TMEM59, SPINK2, KNG1, TAF15, ZNF281, IDH1, SUB1, TRIM22, TMT1A, DEPP1, PON3, NRN1, SCGB1A1, RASGRP2, PLAAT4, HSD17B6, GPRC5A, CAPNS1, CRISP3, S100A8, MSMB, CALCOCO2, SCEL,
CYP1B1, CLIC2, L1TD1, QPCT, NT5E, EAF2, C4BPA, C1RL, DIPK1A, KLF2, CDK2, MAP7, DCPH1, UGT2B17, ISG20, CCNB2, SORBS2, NME3, SIDT2, ADAMTS1, OAZ2, AKAP7, UGT2B28, MUC4, TMPRSS2,
NUSAP1, GTPBP8, ATP5PD, ADCY9, IFITM2, LMO2, ZNHIT1, CYP2E1, ABCA3, TMEM255A, CCDC47, LARP4, MFSD1, AMMECR1, TFPI, ITK, ACOT13, ADD3, BSCL2, LRRFIP1, DIO1, FBXO11, ZMYM2, ELOVL2, XPO7,
HECA, CEACAM6, ADRB2, CD44, SLC1A1, MYH10, JCHAIN, DNAJC7, SFTPD, CLCA4, MAOA, PFDN5, SOCS1, TM4SF4, CST5, SERPINE2, FABP6, SLC24A3, IFITM1, PEX11A

Down-regulated or lower (250):
ABCA1, ABCG1, ACKR3, ACOT9, ACP6, ACTA1, ACTC1, ADAMTS5, ADIPOQ, AGAP1, AGPAT2, AGR2, AHNAK2, AKR1C1, AKR1C2, AKR1C3, ALDOA, ALOX5AP, AMIGO2, AMOTL2, ANGPTL2, ANKRD12, AP1S2, ARAP2, ARHGEF12,
ARL4A, ARMCX2, ARPP19, ATP2B1, ATP9A, AUTS2, BMP2, BSG, BTBD3, BTG1, C5AR1, CADM1, CAT, CCDC86, CCN2, CCR1, CD36, CD84, CDC20, CDSN, CFD, CGA, CHFR, CHI3L1, CHIC2,
CHMP1B, CHMP4A, CHRDL1, CIDEC, CILP, CKM, COL9A2, COLEC12, CREB3L2, CRYAB, CRYBG3, CXCL13, CXCL14, DAB2, DACH1, DDR2, DEFB1, DFFA, DKK1, DNAJB6, EDN1, EGLN3, EGR3, EHD4, EIF5,
EPS8, F2RL1, FABP4, FAH, FBN1, FEZ1, FLG, FLNB, FLRT3, FOSL1, FRMD4B, FSCN1, G0S2, GAB2, GALNT6, GAREM1, GLS, GPC3, GPX2, GPX3, GRAMD2B, GSTM3, HAL, HAS2, HEY1,
HIC2, HMOX1, HNMT, HOOK2, HPGD, HSPA6, HSPA8, ID1, ID4, IER2, IFNAR1, IFRD1, IMPA2, INAVA, INHBB, IRAK1, IVNS1ABP, JAG1, KCTD12, KCTD14, KDM3A, KLF5, KLK5, KRT1, KRT2,
KRT23, LCE2B, LCP1, LDOC1, LHFPL2, LIF, LPAR1, LPL, LSM5, LYPLA1, MAF, MB, MGLL, MLPH, MMP2, MTHFD2, MUC5AC, MX2, MYL1, MYO5C, NDRG1, NEBL, NES, NFATC3, NNAT,
NRP1, NSMAF, OGT, OSBPL1A, PAFAH1B1, PDIA4, PEG10, PEG3, PFKFB3, PFN2, PGK1, PLAAT3, PLCXD1, PLEKHB1, PLIN1, PLIN2, PLK1, PPARG, PPP1R14B, PRKCB, PTBP3, PTGIS, PTN, PTPRN2, PYCR1,
QKI, RAB11FIP1, RAB6A, RAP2A, RBMS1, RBP4, RGCC, RGL1, RIN2, RNASE1, RNASET2, RPS6KA2, RRAGC, S100A2, S100P, SEMA3C, SERPINB2, SGCE, SHB, SIRT3, SKP1, SLC25A24, SLC2A1, SLC38A1, SLC39A4,
SLC7A11, SLC7A5, SLCO4A1, SLN, SMAD3, SNX7, SOX9, SPAG9, SPATS2L, SPIN1, SPINK1, SPRY2, SRC, ST3GAL5, STK10, STK26, STX3, SYNM, TAGLN2, TCEAL9, TES, TFF2, TGFB3, THBD, THBS4,
TLR4, TMEM45A, TMPRSS3, TNFAIP2, TNFRSF1B, TNNC1, TNNC2, TNNT1, TPBG, TRIB1, TTN, TUBB2A, TUBB2B, VASP, VEGFA, VPS72, VWF, WASHC5, WWTR1, YME1L1, ZC2HC1A, ZFP36L1, ZNF117, ZNF665, ZNF91
